KDM1B
Homo sapiens, Harmonizome dataset LINCS L1000 CMAP CRISPR Knockout Consensus Signatures

lysine (K)-specific demethylase 1B. Flavin-dependent histone demethylases, such as KDM1B, regulate histone lysine methylation, an epigenetic mark that regulates gene expression and chromatin function (Karytinos et al., 2009 [PubMed 19407342]).[supplied by OMIM, Oct 2009] (NCBI Entrez Gene Database, 221656)

Link: https://ncbi.nlm.nih.gov/gene/221656
Set type: gene perturbation
Association: gene-gene associations by differential expression of gene A following perturbation of gene B
Measurement: gene expression by L1000 assay

Increased expression (249):
TNFAIP3, SYNM, HSPA1A, LGALS3BP, KYNU, CXCL8, CXCL5, MAGEA3, MX1, TUBB6, OXTR, MYBPC1, SLC7A11, SRC, KLF6, PRAME, PIEZO2, ATF3, IFI44L, BHLHE41, APOD, ASS1, IFI27, IKBKE, KDM3A,
MVP, IFI6, DLK1, PUF60, MXRA5, LAMP3, RELB, FOSB, CCL20, LAMB3, PIP, MAGEA12, CDKN1A, SIK1, PDE4B, NRCAM, NRIP3, TNNC1, RTN2, NEFH, OAS1, MMP7, FABP7, TGFBR3, TRIM16,
DTNA, GALNT2, TIMP4, LRP4, LCP1, A2M, OAS3, EGR2, LGALS13, FCGBP, ANXA1, TARP, CASP10, FXYD5, KRT7, TGM2, NSG1, GNAS, SORBS1, DDX11, CX3CR1, PDLIM3, PRSS21, AKR1B10, RCAN1,
CYP24A1, CEMIP, OLFML2A, ADGRG2, POPDC3, GPX2, KLHL41, IER5, SOX10, VEGFA, TIMM22, ABCC5, LAMC2, GRK5, GABARAPL1, ROBO1, ISG20, GSDME, CD200, IL1RAP, ISG15, HSPB8, AQP3, KLK10, MCM2,
DCHS1, C3, PRSS23, CHGB, TNFRSF10B, AKR1C2, IFIT1, SP100, LPP, SMPX, MAGEA1, YPEL5, IRS2, IL6R, TNFRSF21, HERC6, FN1, STK10, KLHL24, SLC2A5, STON1, GREB1, RBM34, SLC12A2, SOX11,
TNFSF10, TTN, MSX1, TRIM29, CCL4, AKAP12, CRYAB, TAPBP, UBE2L6, TFF1, NPIPB3, PTHLH, SPRED2, AZGP1, XAF1, GBP2, AQP1, OBSL1, ST8SIA1, SAT1, RARRES1, NKX2-2, LMCD1, TGFBI, DNAJB2,
PDE4DIP, MAGED2, MYL1, OAS2, NPAS2, TMEM255A, TRIM14, TUBB2B, PLAUR, ABCG2, EGR1, PLP1, COG7, REEP1, HSPH1, SELE, SHFL, WARS1, HEY1, MAFF, FXR1, ACTN2, FHL1, THBD, TM4SF1,
CALCA, PPP1R15A, CTSS, CPM, CEBPB, CSRP3, FOSL2, BCHE, USP47, MYOF, CKM, JAK1, FILIP1L, ATF4, FABP4, ADAMTS5, NCAM1, WWTR1, NEDD9, AHNAK2, MPPED2, OPTN, NES, IFI44, ADM,
RGCC, MYL2, IER3, CXCL13, DHRS2, SAMD4A, TCIM, DNAJC12, SNHG14, EDNRB, SCUBE2, SLPI, TENT5A, MTUS1, TBC1D8, RBM39, RUNX3, JMJD6, AIM2, GLA, SLN, LASP1, CDH2, SRSF5, MPDZ,
OPHN1, ACTC1, STX4, NR4A3, GBP1, FHL2, WIPI1, MMP10, RET, ZC3H12A, CXADR, PMP2, SYT17, BCAT1, ITPKB, CA8, CXCR4, KCNN2, SASH1, TSPAN8, MTCH1, INAVA, LBH, GABRP

Decreased expression (249):
SSBP2, TPSAB1, NFATC3, JCHAIN, PRDX2, ADIRF, TMT1A, PSIP1, DCK, CLU, OLFM4, CAMP, S100A9, FGFR3, FXYD2, NRGN, DEFA4, ZBTB18, HBB, FBLN1, THY1, AKR7A2, PPP1R3C, SLC3A1, BPI,
CPA3, RPIA, ANPEP, CEACAM6, LRRC17, RPA3, DCXR, WASHC4, SLC37A4, SPINK1, INSIG1, GARS1, FAM3C, CDC42EP3, IDH2, SAP30, RNASE1, STK39, CPB1, PLEKHF2, TMPO, HBD, AKR7A3, ABCD3, ARG1,
COMP, CDS1, CYB5A, CAPZA2, CHMP6, CST3, AHSP, CEACAM8, RLIG1, TEX30, CD9, POLE2, EPHX1, CXCL14, S100A12, PLPP3, CA2, TMEM106C, ENC1, FST, FIS1, MAD2L1, CENPU, GCA, GALNT3,
MPC2, SLC6A8, CST6, HMGB3, PRKAR2B, CLC, PRKACB, PLBD1, MS4A3, PDGFC, HSD11B2, EPB41L4B, NUDT1, RARRES2, MGAM, GATA2, RBX1, GNA11, HMGB2, POLR2L, CLEC10A, TMEM106B, NDUFB6, CRISP3, TSPAN5,
ALAS2, COXFA4, LOXL1, TRAPPC2L, RBBP8, TSPAN4, KCTD12, EAPP, COL14A1, SPINT2, LTBP1, MAT2B, PDGFRA, IMPA2, PAK1, CAAP1, GALNT1, MECOM, TACC3, CCNG2, RANBP1, GATA3, RACGAP1, TXNDC9, BRCA1,
FCN1, PHTF2, ACAT2, GULP1, HPRT1, COXFA4L2, POLR3K, ZNF217, CSTA, EXOSC4, ZNF468, TJP2, MB, RAB25, CYFIP2, PAXIP1, E2F2, SCGB1D2, CCNE2, CTSG, UBE2N, DLD, FBXO5, VRK1, IGF2BP3,
S100A8, CRLF1, LTF, THAP12, PPP3CA, DPYSL2, ESRP2, SPTSSA, ATF1, PRSS3, MRPL42, NUSAP1, OSBPL8, RXRA, SELENOP, ENPP2, DNAJA3, BANK1, PTK2, SSX2IP, SRPK2, HOXA10, ID3, RPS5, POP7,
RWDD1, PPP3CB, ERLIN1, EFHC2, ATP5MG, ITGB3BP, ADK, SEC23A, CCP110, GRK2, SH3YL1, SERINC5, HADHA, ACAT1, TOB1, PKM, E2F8, MYBL1, RAD51AP1, DCPH1, CRIP2, FASN, ENPP4, BLNK, GNAO1,
MMP9, DBF4, RMI1, DSCC1, MRS2, PDCD10, EEF1E1, MRPL12, LEPR, MPC1, AIMP1, HK2, SRP9, CHAF1B, PEX3, TNFSF13B, GCNT1, RNASE3, CENPM, LRBA, CETN2, TMEM165, BCL7A, NPM3, EMX2,
GINS2, ID1, GPS1, CHKB, COMMD8, IGLL1, AUTS2, AZU1, GPN3, DLGAP5, CA12, PGLYRP1, SLBP, SKIC8, KRT19, TCL1A, SEPHS1, SOCS5, ACSL1, SLIT2, ATP5MF, RETN, CCL13, REG3A
